LJP005 MCF7 24H-SU-11274-10
Homo sapiens, Enrichr library LINCS L1000 Chem Pert

Set type: genes differentially expressed after treatment with a drug or compound
Resource: https://clue.io/

Up-regulated or higher (30):
GADD45A PCK2 DHRS7 RBP1 PDZK1IP1 GPX1 PEG10 H2AC6 H2BC21 H2BC5 RHOB VAT1 DACH1 ASNS DDIT4 HTATIP2 TNFAIP2 CAPN2 PHGDH SLC38A1 TSC22D3 MVP CAST DUSP22 CDKN1C
SNHG32 TPP1 HMOX1 TNFRSF10B CARS1

Down-regulated or lower (97):
- SDC2 (syndecan 2)
- ANP32E (acidic nuclear phosphoprotein 32 family member E)
- GTSE1 (G2 and S-phase expressed 1)
- NDC80 (NDC80 kinetochore complex component)
- CFH (complement factor H)
- MAD2L1 (mitotic arrest deficient 2 like 1)
- COL3A1 (collagen type III alpha 1 chain)
- AURKB (aurora kinase B)
- CDK1 (cyclin dependent kinase 1)
- CDT1 (chromatin licensing and DNA replication factor 1)
- NCAPG2 (non-SMC condensin II complex subunit G2)
- COL15A1 (collagen type XV alpha 1 chain)
- MCM6 (minichromosome maintenance complex component 6)
- CDC25A (cell division cycle 25A)
- FEN1 (flap structure-specific endonuclease 1)
- EXO1 (exonuclease 1)
- GMNN (geminin DNA replication inhibitor)
- RANBP1 (RAN binding protein 1)
- GINS2 (GINS complex subunit 2)
- MCM2 (minichromosome maintenance complex component 2)
- KIF11 (kinesin family member 11)
- CENPM (centromere protein M)
- CENPU (centromere protein U)
- LMNB1 (lamin B1)
- MCM7 (minichromosome maintenance complex component 7)
- COL6A3 (collagen type VI alpha 3 chain)
- PSIP1 (PC4 and SRSF1 interacting protein 1)
- HLA-DRA (major histocompatibility complex, class II, DR alpha)
- TRIP13 (thyroid hormone receptor interactor 13)
- RAD51 (RAD51 recombinase)
- BHLHE41 (basic helix-loop-helix family member e41)
- RAD51AP1 (RAD51 associated protein 1)
- RRM2 (ribonucleotide reductase regulatory subunit M2)
- CD74 (CD74 molecule)
- TCF4 (transcription factor 4)
- SFRP4 (secreted frizzled related protein 4)
- DUT (deoxyuridine triphosphatase)
- CENPN (centromere protein N)
- RRM1 (ribonucleotide reductase catalytic subunit M1)
- CSF2RB (colony stimulating factor 2 receptor subunit beta)
- SPARCL1 (SPARC like 1)
- DLC1 (DLC1 Rho GTPase activating protein)
- MSH6 (mutS homolog 6)
- STMN1 (stathmin 1)
- ENPP2 (ectonucleotide pyrophosphatase/phosphodiesterase 2)
- SNRNP25 (small nuclear ribonucleoprotein U11/U12 subunit 25)
- RFC3 (replication factor C subunit 3)
- TTK (TTK protein kinase)
- CXCR4 (C-X-C motif chemokine receptor 4)
- DTL (denticleless E3 ubiquitin protein ligase adapter)
- RFC2 (replication factor C subunit 2)
- TYMS (thymidylate synthetase)
- NCAPH (non-SMC condensin I complex subunit H)
- DLGAP5 (DLG associated protein 5)
- FANCI (FA complementation group I)
- BRCA1 (BRCA1 DNA repair associated)
- TSPAN13 (tetraspanin 13)
- LYZ (lysozyme)
- GINS1 (GINS complex subunit 1)
- CDC45 (cell division cycle 45)
- ZWINT (ZW10 interacting kinetochore protein)
- LRIG1 (leucine rich repeats and immunoglobulin like domains 1)
- FABP5 (fatty acid binding protein 5)
- CDC6 (cell division cycle 6)
- MYBL2 (MYB proto-oncogene like 2)
- LTF (lactotransferrin)
- NASP (nuclear autoantigenic sperm protein)
- A2M (alpha-2-macroglobulin)
- HELLS (helicase, lymphoid specific)
- OIP5 (Opa interacting protein 5)
- RGCC (regulator of cell cycle)
- MCM5 (minichromosome maintenance complex component 5)
- LIG1 (DNA ligase 1)
- CA2 (carbonic anhydrase 2)
- DHFR (dihydrofolate reductase)
- POLE2 (DNA polymerase epsilon 2, accessory subunit)
- HCAR3 (hydroxycarboxylic acid receptor 3)
- RNF128 (ring finger protein 128)
- MCM3 (minichromosome maintenance complex component 3)
- MCM10 (minichromosome maintenance 10 replication initiation factor)
- TK1 (thymidine kinase 1)
- SLC29A1 (solute carrier family 29 member 1 (Augustine blood group))
- MCOLN1 (mucolipin TRP cation channel 1)
- MELK (maternal embryonic leucine zipper kinase)
- CCNA2 (cyclin A2)
- VRK1 (VRK serine/threonine kinase 1)
- MMP9 (matrix metallopeptidase 9)
- H2AX (H2A.X variant histone)
- MSH2 (mutS homolog 2)
- DSCC1 (DNA replication and sister chromatid cohesion 1)
- GZMB (granzyme B)
- SMC2 (structural maintenance of chromosomes 2)
- ASPN (asporin)
- CHEK1 (checkpoint kinase 1)
- ATF5 (activating transcription factor 5)
- MCM4 (minichromosome maintenance complex component 4)
- ATAD2 (ATPase family AAA domain containing 2)
